# Erbb2 Igf1R Raf1 Samples GSE73628 5

Organism: Homo sapiens
Source: Enrichr library RNAseq Automatic GEO Signatures Human
Set type: genes differentially expressed between conditions of a GEO RNA-seq study

Up-regulated or higher (250):
ABHD6, ACP5, ADM, AGAP1, AIMP2, AK2, AK4, AKT1, AKT2, ALDH9A1, ALDOC, APLN, ARHGAP25, ARL4D, ATF5, ATP10B, B4GALT7, BEX1, BICD2, BNIP3, BOLA3, BRINP1, BRMS1, C11orf98, C3AR1,
CA9, CALR, CAMKK1, CBR1, CCDC137, CCDC51, CCDC86, CCT6A, CD248, CHD7, CNDP2, CNPY2, COBLL1, COL14A1, CRELD2, CXCL12, CYCS, DCUN1D5, DDIT4, DUSP14, EBPL, EIF2B3, ELL2, EMC10, EMC7,
ENAH, ENO1, EOLA1, EPGN, EPHA3, ESRP2, FAM162A, FAM174A, FAM53B, FARSA, FIBIN, GAPDH, GASK1B, GBP6, GJB5, GMPPB, GPC1, GPCPD1, GPHN, GPI, GPS1, GRIA3, GRPEL1, GSR, GYS1,
HAS3, HIF1A, HILPDA, HK2, HOMER1, HTR7, HYCC1, IFITM10, IGFBP2, IGFBP4, IGFBP5, IGSF8, IMP3, INKA1, ISCA1, KCNK15, KCTD10, KIAA2013, KLHL18, KLK8, KMO, KYAT3, LAPTM4B, LDHA, LNPK,
LONP1, LPAR3, LRAT, MAP2K1, MATN2, ME1, MIDEAS, MLLT11, MME, MNT, MORN1, MPI, MREG, MRPL42, MRPS12, MT-ATP6, MT-ND1, MT-ND2, MT-ND4, MT-ND6, MT1X, MTATP6P1, MTF1, MTHFD2L, MTND2P28,
MTRNR2L6, MYDGF, NALF2, NAV3, NCLN, NEB, NECTIN1, NIP7, NIPAL1, NLGN4X, NOB1, NOP16, NSDHL, PA2G4, PAICS, PAK6, PDK1, PEG10, PER1, PER2, PEX3, PFKFB3, PFKP, PGAM1, PGD,
PGF, PGK1, PGM1, PIGH, PIK3R1, PIK3R3, PLA2G4A, PLD6, PMM2, POFUT4, POLR3G, POLR3H, PPFIA4, PPME1, PPP1R3C, PRDM4, PRICKLE2, PRMT8, PRRG4, PSAT1, PSMB5, PSMC3, PSMC4, PSMC5, PSMD3,
PSMG1, PTGES, QRFPR, RAB7B, RGS3, RHOB, RIN1, RP11-295K3.1, RP11-61L23.2, RPL7L1, RRAGA, RREB1, RRP36, SDC1, SEMA3F, SEMA4B, SERPINB7, SF1, SH3TC1, SHANK3, SHROOM2, SIPA1L2, SLC16A9, SLC1A6, SLC25A25,
SLC25A32, SLC35A2, SLC6A11, SLC6A8, SMAP2, SMIM3, SPINK6, SPSB1, SPTBN2, SPTLC3, SRA1, SRSF3, ST14, STC1, STIM1, STUB1, SURF2, SURF6, TCAF2, TCF4, TDG, THOP1, THY1, TM2D2, TMCC3,
TMEM126A, TMEM41A, TMEM63C, TOB2, TOMM40, TPI1, TRAF3IP2, TRIM26, TRMT6, TSPAN14, TSPAN3, TTYH3, TUBA1C, TUBA4A, TUBB2A, TUBB2B, TUBB4B, UGP2, VDAC1, VKORC1, VLDLR, WNT5A, YRDC, ZBED3, ZNF777

Down-regulated or lower (250):
ABCA1, ABCG1, ABI2, ABTB1, ACP7, ADAM19, ADD3, AFAP1, AFAP1L2, AGTPBP1, AKAP12, AKT3, ANKIB1, ANKLE2, ANOS1, APAF1, APBB1, ARFGAP3, ARHGAP19, ARHGEF40, ARL6IP1, ARRDC4, ATP9A, BBS2, BCAS3,
BCORL1, BEND7, BIRC3, BRD3, BRD8, BSDC1, C18orf54, C3orf52, CACHD1, CALCOCO1, CATSPERE, CCDC50, CCDC93, CCN1, CCN2, CCNDBP1, CCPG1, CDC25B, CDK14, CDK6, CGGBP1, CH17-472G23.4, CLIP2, CLK4, CNNM3,
COQ8A, CORO1A, CREBRF, CXCL2, CXCL3, CXCL5, CXCL6, CYLD, CYP24A1, DAB2, DENND11, DEPP1, DGKA, DIXDC1, DKK1, DLL1, DNASE1, DOCK9, DPY19L4, DTX3L, DUSP6, EFHC1, EGR1, EGR3, EIF4A2,
EMP1, EPG5, ERO1B, EZH1, F2R, FAM227A, FAXDC2, FBXL20, FBXO32, FCHSD2, FERMT2, FMNL2, FMNL3, FOXC2, GARRE1, GCC2, GLUL, GOPC, GPC4, GPR161, GRB10, GRB7, GSAP, GTPBP2, HBP1,
HCFC2, HDAC9, HERC2P3, HP1BP3, ICAM1, IER3, IFFO1, IFT80, IL11, ING4, INHBA, INSR, IRS2, ITGB3, IVNS1ABP, JCAD, KANK2, KANSL1L, KBTBD7, KCNH8, KHDRBS3, KLF12, KLHDC2, KLHL24, KLHL5,
LATS2, LBH, LCA5, LIF, LIFR, LPGAT1, LTF, MAFF, MAMDC2, MAMLD1, MAP3K4, MCM7, MFAP3L, MKS1, MLPH, MOSMO, MRE11, MTMR3, MYADM, MYBL1, NATD1, NBR1, NEDD9, NEMP1, NKX3-1,
NTN4, NUB1, OLFM4, PAPOLG, PARP14, PARP4, PAWR, PCMTD1, PCMTD2, PDCD7, PDE5A, PGM2L1, PHF1, PIK3CA, PLCXD2, PLEKHA8, PLSCR4, PODXL, PPP1R26, PRKAB2, PRSS12, PRSS22, PTPN21, PYGB, QRICH2,
RAD21, RAI14, RAP1GAP2, RASA3, RB1CC1, RBL2, REPS2, RP11-722G7.1, RSRP1, SAA1, SANBR, SAT1, SAV1, SEPSECS, SGK1, SHROOM4, SKIL, SLC12A6, SLC2A12, SLF2, SMIM10L2A, SNX9, SOD2, SPOCD1, SPRY2,
SPSB3, SQSTM1, SRGAP2, SRGAP2B, STARD13, STAT2, STK32A, SWT1, SYT14, TBC1D15, TBC1D9, TBCK, TBX3, TCP11L2, TIAM2, TLR2, TMEM139, TMEM44, TMOD2, TNFAIP2, TNS3, TRAF1, TRIM25, TSPAN2, TTBK2,
TUT4, UBASH3B, UBL3, UBN2, USP28, VEZF1, VMP1, VWA5A, WDR19, WDR45, WNT9A, YPEL3, ZBED8, ZBTB10, ZBTB41, ZBTB44, ZC3H6, ZFP90, ZNF112, ZNF204P, ZNF37BP, ZNF585B, ZNF641, ZNF862, ZSWIM4

Study: GSE73628
